# CPC002 HCC515 24H-brl 54443-10.0

Organism: Homo sapiens
Source: Enrichr library LINCS L1000 Chem Pert
Set type: genes differentially expressed after treatment with a drug or compound
Resource: https://clue.io/

Up-regulated or higher (50):
- AOX1 (aldehyde oxidase 1)
- HBB (hemoglobin subunit beta)
- ARID4B (AT-rich interaction domain 4B)
- ADAMTS8 (ADAM metallopeptidase with thrombospondin type 1 motif 8)
- GAPDH (glyceraldehyde-3-phosphate dehydrogenase)
- PPP2R5D (protein phosphatase 2 regulatory subunit B'delta)
- ADAP1 (ArfGAP with dual PH domains 1)
- DPT (dermatopontin)
- ADRA1A (adrenoceptor alpha 1A)
- ARHGAP33 (Rho GTPase activating protein 33)
- LIMCH1 (LIM and calponin homology domains 1)
- DHX38 (DEAH-box helicase 38)
- APOE (apolipoprotein E)
- ATXN10 (ataxin 10)
- HTR3A (5-hydroxytryptamine receptor 3A)
- IFNA2 (interferon alpha 2)
- ABHD2 (abhydrolase domain containing 2, acylglycerol lipase)
- AMACR (alpha-methylacyl-CoA racemase)
- ABCA1 (ATP binding cassette subfamily A member 1)
- AZGP1 (alpha-2-glycoprotein 1, zinc-binding)
- MARS1 (methionyl-tRNA synthetase 1)
- LSM14A (LSM14A mRNA processing body assembly factor)
- AHCYL2 (adenosylhomocysteinase like 2)
- MOG (myelin oligodendrocyte glycoprotein)
- RASGRF1 (Ras protein specific guanine nucleotide releasing factor 1)
- CEP104 (centrosomal protein 104)
- HMBS (hydroxymethylbilane synthase)
- SOS2 (SOS Ras/Rho guanine nucleotide exchange factor 2)
- IL16 (interleukin 16)
- CTRB2 (chymotrypsinogen B2)
- ANAPC5 (anaphase promoting complex subunit 5)
- LGALS8 (galectin 8)
- ABAT (4-aminobutyrate aminotransferase)
- KLC2 (kinesin light chain 2)
- ALG12 (ALG12 alpha-1,6-mannosyltransferase)
- GNL3L (G protein nucleolar 3 like)
- P2RY13 (purinergic receptor P2Y13)
- PCM1 (pericentriolar material 1)
- AP2S1 (adaptor related protein complex 2 subunit sigma 1)
- BRD3OS (BRD3 opposite strand)
- CHCHD7 (coiled-coil-helix-coiled-coil-helix domain containing 7)
- KARS1 (lysyl-tRNA synthetase 1)
- ANGPT2 (angiopoietin 2)
- NPRL3 (NPR3 like, GATOR1 complex subunit)
- ERAP1 (endoplasmic reticulum aminopeptidase 1)
- DNAJA2 (DnaJ heat shock protein family (Hsp40) member A2)
- AURKA (aurora kinase A)
- TAPBPL (TAP binding protein like)
- RAD50 (RAD50 double strand break repair protein)
- CLCNKB (chloride voltage-gated channel Kb)

Down-regulated or lower (35):
KDM4C, DPT, CTNNA1, NR0B1, KCND2, CDC27, NR0B2, PRB1, ZSCAN18, CIB2, IGFBP2, ART3, HLA-DMA, RBPJ, ZSCAN2, PPFIBP2, ATP6V1E1, ASS1, FZD1, MELK, ALOX5AP, LINC01565, ARHGAP25, BCLAF1, CHD7,
PDIA6, EVA1B, HTR5A, IGFBP1, UBE2J1, PSMC6, BCAT2, CRB1, ZNF862, DHRS2
